Gene list: BRD-K37687095_AZD-8330_MDAMB231_24_h_0.04_um
Species: Homo sapiens
Database: Harmonizome dataset LINCS L1000 CMAP Signatures of Differentially Expressed Genes for Small Molecules
Set type: small molecule perturbation
Association: gene-small molecule associations by differential expression of gene following small molecule perturbation
Measurement: gene expression by L1000 assay

Increased expression (41):
- ACTA2 (actin alpha 2, smooth muscle)
- STXBP2 (syntaxin binding protein 2)
- ABCC4 (ATP binding cassette subfamily C member 4 (PEL blood group))
- PDGFD (platelet derived growth factor D)
- ASMTL (acetylserotonin O-methyltransferase like)
- PRAME (PRAME nuclear receptor transcriptional regulator)
- CNDP2 (carnosine dipeptidase 2)
- JCHAIN (joining chain of multimeric IgA and IgM)
- 1060P11.3
- FGG (fibrinogen gamma chain)
- ATF3 (activating transcription factor 3)
- ABHD4 (abhydrolase domain containing 4, N-acyl phospholipase B)
- EPAS1 (endothelial PAS domain protein 1)
- SULT1A1 (sulfotransferase family 1A member 1)
- CYB5A (cytochrome b5 type A)
- TTC28 (tetratricopeptide repeat domain 28)
- COL4A5 (collagen type IV alpha 5 chain)
- ABCC1 (ATP binding cassette subfamily C member 1 (ABCC1 blood group))
- IL1R1 (interleukin 1 receptor type 1)
- ORAI3 (ORAI calcium release-activated calcium modulator 3)
- EFNA1 (ephrin A1)
- FGB (fibrinogen beta chain)
- EFEMP1 (EGF-like fibulin extracellular matrix protein 1)
- NXN (nucleoredoxin)
- FOSL2 (FOS like 2, AP-1 transcription factor subunit)
- ROBO1 (roundabout guidance receptor 1)
- FOLR1 (folate receptor alpha)
- MAF (MAF bZIP transcription factor)
- LDOC1 (LDOC1 regulator of NFKB signaling)
- TPM1 (tropomyosin 1)
- ID3 (inhibitor of DNA binding 3)
- ABAT (4-aminobutyrate aminotransferase)
- HMG20B (high mobility group 20B)
- CYP4B1 (cytochrome P450 family 4 subfamily B member 1)
- FBN2 (fibrillin 2)
- SLC2A3 (solute carrier family 2 member 3)
- PLCB1 (phospholipase C beta 1)
- RHOQ (ras homolog family member Q)
- CRABP2 (cellular retinoic acid binding protein 2)
- WIF1 (Wnt inhibitory factor 1)
- MXRA5 (matrix remodeling associated 5)

Decreased expression (33):
AURKB, CALML5, CBR3, CCNE2, CD44, CENPU, CHN2, DPYSL2, DTL, DUSP4, EFHD2, EREG, ETV5, FABP7, FEN1, HSPA6, IL13RA2, LIG1, MAMLD1, MCM3, MELK, MYBL1, NAV3, PARP2, PLAC8,
RRM2, S100A7, SFRP1, SLC20A1, SLC43A3, TMEM158, TRIB2, TSPAN8
